Organism: Homo sapiens
Source: Enrichr library Sciplex Drug Perturbation Signatures 2025
Set type: genes differentially expressed after treatment with a drug or compound
Resource: https://jaspar.elixir.no/

Up-regulated or higher (500):
ABCC3, ABHD17C, ABL1, ABTB2, ACACB, ACADVL, ACBD3, ACBD6, ACSL3, ACTR2, ADAM10, ADGRL2, ADNP, AGAP1, AGO2, AGO3, AGR2, AKAP10, AKAP12, AKAP13, AKAP9, AKT3, ALCAM, ANGEL2, ANK3,
ANKIB1, ANKLE2, ANKRD44, AP2B1, AQR, ARB2A, ARHGAP21, ARHGAP26, ARHGEF28, ARID2, ARID4B, ARIH1, ARMC9, ATF7IP2, ATM, ATOSA, ATP11A, ATP2A2, ATP2C1, ATP9A, ATXN3, AVL9, B9D1, BASP1, BAZ2B,
BCAS3, BCL2L1, BCLAF3, BICC1, BICRAL, BMP6, BMPR1A, BMPR1B, BPTF, BTBD9, BTRC, C2CD5, CACNA1D, CACNA2D1, CACNB2, CALU, CANX, CATSPERB, CBFA2T2, CCDC91, CDC42BPA, CDC42SE2, CEMIP2, CERT1, CLINT1,
CLIP1, CLNS1A, CLSTN1, CNKSR2, CNKSR3, CNTNAP3, CNTNAP3B, COG5, COP1, COPA, COPG1, CP, CREBBP, CRIM1, CRK, CSGALNACT1, CSNK1D, CST3, CSTPP1, CTDSPL, CTTNBP2NL, CUEDC1, CUL3, CYB5B, CYBC1,
CYP20A1, CYP24A1, CYP3A5, DAPK1, DCAF10, DCAF6, DCTN4, DENND1A, DENND4A, DENND4C, DENND5A, DENND5B, DNAH14, DNAJC11, DNAJC2, DNM1, DNMBP, DNPEP, DOCK5, DSCAML1, ECPAS, EFNA5, EHBP1, EIF2AK3, EIF2AK4,
EIF3A, ELF2, ELL2, ELMO1, EML4, ENAH, ENSA, EPS8, ERC1, ERC2, ERN1, ESCO1, ESYT2, ETNK1, ETV6, EVA1C, EXT1, FA2H, FAM107B, FBXL2, FBXL20, FBXO11, FBXW7, FBXW8, FCGBP,
FEZ2, FGA, FGB, FGG, FILIP1, FN1, FNBP1, FNBP4, FNDC3A, FNDC3B, FOCAD, FOSL1, FOXO1, FPGS, FSTL4, FYCO1, GAB2, GABRB3, GALNT10, GALNT15, GARNL3, GATAD2B, GBE1, GFPT1, GIGYF2,
GLG1, GMDS, GNB5, GOLGA4, GOLM1, GOLM2, GOLPH3L, GON4L, GORASP2, GOSR1, GPCPD1, GRAMD1A, GRAMD1B, GTF2E2, GTF3C1, GULP1, HGSNAT, HIP1, HLA-DMB, HM13, HOMER2, HUWE1, IGF2BP3, IGFBP3, IMMP2L,
ING5, INSR, IRS2, ITFG1, ITFG2, ITGB4, ITGB5, ITSN2, JMJD1C, KANK1, KAT6B, KCNT2, KDELR2, KDM2A, KDM5B, KIAA1671, KIF13B, KLF6, KLHL5, KMT2C, KMT5B, KYNU, LARGE1, LCORL, LGALS3BP,
LIMCH1, LIMD1, LINGO2, LITAF, LMO7, LOC102724023, LPGAT1, LRCH3, LRMDA, LRP10, LRP12, LRRFIP1, LSM14A, LUC7L, LUC7L3, MACF1, MACROD2, MAML3, MAP1B, MAP3K8, MCU, METTL16, MFSD6, MGA, MKLN1,
MLPH, MMAB, MMP24OS, MON2, MORF4L1, MORF4L2, MRPL13, MSI2, MTHFD1L, MTUS1, MUC5AC, MUC5B, MYADM, MYO18A, MYO1D, MYO1E, MYO9A, MZF1, N4BP2L2, NBEA, NBEAL1, NCOA3, NFAT5, NFE2L2, NINL,
NLK, NOP58, NPAS2, NR2C1, NRG1, NRP1, NUMB, OPHN1, OSBPL9, P4HA1, P4HB, PAIP2, PAPPA, PAPSS2, PATJ, PBX1, PCDH9, PCED1B, PCMT1, PCMTD1, PCNX2, PCNX4, PDE10A, PDE8A, PDK4,
PDXDC1, PDXK, PGM2L1, PHACTR2, PHC3, PHKA2, PHLPP1, PICALM, PIGB, PIK3CA, PIK3CB, PIKFYVE, PKP4, PLA2G4A, PLAUR, PLCB1, PLCB4, PLCD3, PLEKHA1, PLEKHA7, PLPP3, PLS1, PNISR, POC1B, POLR3C,
PON2, PPARA, PPARG, PPM1B, PPP1R9A, PPP2R2A, PPP3CA, PPP6R2, PRDX5, PRKCA, PRKRA, PRKRIP1, PROS1, PSD3, PSMD1, PTBP3, PTGS2, PTPRA, PTPRK, PTPRM, PUM1, RAB1A, RAB2A, RAB3B, RAB7A,
RABGAP1L, RALGAPA2, RALGAPB, RAP1GAP2, RBM10, RBM39, RBM6, RBPMS, REEP3, RELB, RERE, REV3L, RFX3, RHEB, RHOBTB1, RHPN2, RIN2, RIN3, RNASE12, RNF138, RNF145, RNF19A, RNF215, RNF38, RPL13A,
RPS16, RPS6, RPS6KA3, RPS6KC1, RRBP1, RSRC2, SAMD8, SCFD1, SEC23IP, SEC24D, SEC31A, SEC63, SECISBP2, SENP6, SEPTIN9, SETD1A, SFTPA2, SH3D19, SH3RF1, SHANK2, SLA2, SLC16A3, SLC22A23, SLC2A3, SLC35D2,
SLC35F5, SLC38A1, SLC38A2, SLC5A11, SMAD2, SMAD3, SMIM14, SMOC1, SMURF1, SMURF2, SNAP25, SNRNP200, SNX25, SOCS6, SP3, SPAG9, SPATA6L, SRC, SREBF2, SRSF4, SSBP3, ST6GAL2, STAT3, STAT5B, STK24,
STT3B, SVIL, TANC2, TANK, TAOK1, TBC1D8, TCP11L2, TENM3, TES, TFPI, TGFBR2, THSD4, THSD7A, TLE1, TLK1, TLK2, TM4SF4, TMC5, TMEM156, TMEM164, TMEM263, TMOD3, TMPRSS4, TNFSF15, TNKS,
TNRC18, TNRC6B, TNS1, TP53, TRA2A, TRAPPC9, TRIO, TTC17, TTC28, TTLL6, TXLNG, UACA, UBE2E1, UBE2E2, UBE2G1, UBE2Q2, UBR3, UBR5, UPF2, USP3, USP34, USP36, USP53, UVRAG, VEZT,
VPS35L, VPS54, WDR72, WIPI1, WWC1, WWP1, WWP2, XRN1, YAP1, YBX3, ZBTB4, ZCCHC7, ZFAND3, ZFHX3, ZFP14, ZKSCAN1, ZNF217, ZNF292, ZNF335, ZNF33A, ZNF33B, ZNF638, ZNF644, ZSWIM5, ZSWIM6

Down-regulated or lower (500):
ABCC1, ABCC2, ABHD12, ABTB3, ACACA, ACLY, ACTG1, ACTN4, ADCY8, ADPGK, AFF1, AFG2A, AHCYL1, AHNAK2, AIG1, AK1, AKR1B1, AKR1B10, AKR1C1, AKR1C2, AKR1C3, ALDH1A1, ALDH3A1, ALDH3A2, ANAPC10,
ANKRD11, ANKRD17, ANXA1, ANXA2, AP2S1, APBB2, AREG, ARHGAP35, ARHGDIA, ARID1B, ARL15, ARPC2, ASAP1, ASPH, ASPM, ATAD2, ATAD5, ATG7, ATP11C, ATP1B1, ATP5F1B, ATP6V0A1, ATRX, AUTS2, B3GAT3,
B4GALT5, BAZ1A, BDP1, BMS1, BRCA1, BRD7, BRIP1, BSG, C2CD3, CALD1, CALM1, CAMK2D, CAMKMT, CAMSAP1, CAPNS1, CAPRIN1, CARMIL1, CASK, CAVIN1, CCDC14, CCM2, CCT2, CCT4, CCT5, CCT7,
CD151, CD44, CD81, CDK5RAP2, CDK6, CDK8, CDKAL1, CEACAM6, CELSR1, CENPF, CENPK, CENPP, CEP112, CEP290, CEP55, CGGBP1, CHCHD3, CHD1, CHD4, CHD8, CHD9, CHLSN, CHORDC1, CLASP1, CLIP2,
CLTC, CLU, CMTM4, CNNM1, CNTN1, COLGALT1, COX4I1, COX5A, COX7C, COX8A, COXFA4, CPLX2, CPT1A, CSE1L, CTTN, CUL2, CYRIB, DAG1, DCAF1, DCTN1, DDX46, DHDDS, DHFR, DHX8, DIAPH3,
DIP2B, DIS3L2, DLGAP3, DNA2, DNAJC1, DNAJC5, DNMT1, DOCK1, DSG2, DSTN, ECT2, EFL1, EIF4G1, EIF5AL1, ELMOD3, ELOVL6, ELP4, ENO1, EPHX1, ERBIN, EZR, FADS2, FAM114A1, FANCA, FANCI,
FBL, FBXL18, FGD4, FGD6, FLNA, FLNB, FOXK2, FOXM1, FTH1, FTL, FTSJ3, G3BP2, G6PC3, GAPDH, GCLC, GCLM, GCNT2, GFM1, GINS1, GIPC1, GLIS3, GLYR1, GNPDA1, GPC1, GPHN,
GPX2, GRB2, GRIN2B, GTF2IRD1, H3-3B, HACD2, HADHA, HECTD4, HELLS, HERC4, HIF1A, HIPK2, HJURP, HMGA2, HNRNPUL1, HSP90AA1, HSPA9, HYCC1, IGF1R, IPO7, IREB2, ITGA6, ITGB1, ITPRIPL2, JAG1,
JUP, KANSL1, KANTR, KDM3B, KDM4C, KHSRP, KIAA0319, KIF14, KIF18A, KIF18B, KIF3C, KIF5B, KNL1, KNTC1, KPNA2, KPNB1, KRT18, KRT7, KRT8, KRT81, KYAT1, L2HGDH, LAMB1, LAMC1, LAMP1,
LARP4, LARP4B, LDHA, LDHB, LDLRAD3, LGR4, LMNA, LMTK2, LOC112694756, LPCAT3, LPP, LRIF1, LRP1B, LRPAP1, LRRK2, MAGI3, MAP3K14, MAP3K20, MAP4K3, MAP7, MAVS, MED13, MED13L, MED27, MED29,
MEGF9, MEIS2, MGST1, MIMS1, MKI67, MLEC, MLXIP, MPG, MRPS34, MRRF, MRTFA, MSRB3, MUSK, MYO10, NAA15, NARS2, NCAPD2, NCAPG2, NCOR2, NDUFAF6, NEDD8, NF1, NKAIN3, NOTCH3, NPRL3,
NQO1, NR3C1, NR6A1, NRBP1, NRCAM, NSMCE2, NUCKS1, NUDC, NUP153, NUP93, OLA1, OSBPL10, OSGIN2, P3H4, PA2G4, PACSIN2, PALLD, PARD3, PARD3B, PAWR, PBX3, PCDHB16, PCLAF, PCNA, PCSK6,
PDE3A, PDE7B, PDIA6, PDLIM5, PDS5A, PFN1, PHB2, PHGDH, PHIP, PHKB, PHTF1, PIAS1, PIP4K2A, PKM, PLEC, PLOD1, PLS3, PLXNA2, PMS1, PNPT1, POLA2, POLR2L, POTEF, PPIB, PPM1G,
PPP2R5E, PPP4R1, PRC1, PRG2, PRICKLE2, PRIM2, PRKAR1B, PRKCSH, PRKDC, PRRC2B, PRRC2C, PSMA4, PSMB7, PSMD11, PSMD4, PSMF1, PTMS, PUM3, QSER1, QTMAN, R3HDM2, RAB10, RACK1, RAD18, RAD51B,
RANGAP1, RAPH1, RBFOX2, RBL1, RBM15, RBMX, RFWD3, RIC8B, RNF213, RNF217, ROBO1, RORA, RPL19, RPL23A, RPL27A, RPL28, RPL36, RPL37A, RPL4, RPL7, RPL8, RPLP0, RPLP1, RPLP2, RPN2,
RPS11, RPS14, RPS20, RPS21, RPS28, RPS29, RPSA, RRP12, RTN3, S100A4, S100A6, SAMD4B, SAMD5, SCARB1, SCD, SCFD2, SCML2, SEC11A, SEMA4B, SENP7, SERPINE1, SETD5, SFMBT2, SFXN5, SGMS1,
SH2D4A, SIL1, SINHCAF, SIPA1L1, SLC16A5, SLC1A5, SLC25A13, SLC35F3, SLC3A2, SLC52A2, SLC7A11, SMARCAD1, SMC3, SMIM44, SNRPB, SNX17, SPIDR, SPTBN1, SQSTM1, SRFBP1, SRPK1, SRPK2, SRRM2, SSH2, STAT1,
STX8, STXBP4, SUPT16H, TAF15, TAGLN2, TAOK3, TAPBP, TASOR2, TBC1D5, TBCA, TCP1, TEAD1, TFF1, THRAP3, TIAL1, TIMM50, TKT, TM4SF1, TMBIM6, TMED3, TMEM117, TMEM245, TMEM97, TMSB10, TNFRSF1A,
TNPO2, TNPO3, TOP2A, TOR1AIP2, TPCN1, TPI1, TPM3, TPR, TRIM33, TRIM37, TSC22D1, TSEN2, TTLL10, TUBA1B, TUBB, TUBB4B, TULP4, TXN2, TXNRD1, UBA2, UBC, UBE2O, UBE2R2, UBL4A, UBN2,
UGDH, URI1, USP7, VAPB, VCL, VCP, VDAC2, VMP1, VPS13C, VPS72, VTI1A, WDHD1, WDR27, WDR62, WDR70, WWOX, WWTR1, XRCC5, YME1L1, YWHAB, ZNF146, ZNF346, ZNF609, ZNRF3, ZRANB3

Gene list: A549 UNC1999 1ΜM 72H
